conessine-2135
Homo sapiens, Harmonizome dataset CMAP Signatures of Differentially Expressed Genes for Small Molecules

Set type: small molecule perturbation
Association: gene-small molecule associations by differential expression of gene following small molecule perturbation
Measurement: gene expression by microarray

Increased expression (98):
- A4GNT (alpha-1,4-N-acetylglucosaminyltransferase)
- MORN1 (MORN repeat containing 1)
- SRSF5 (serine and arginine rich splicing factor 5)
- GPR20 (G protein-coupled receptor 20)
- KRT24 (keratin 24)
- CAV2 (caveolin 2)
- VSNL1 (visinin like 1)
- PRB1 (proline rich protein BstNI subfamily 1)
- UBOX5 (U-box domain containing 5)
- ADORA1 (adenosine A1 receptor)
- ALOXE3 (arachidonate epidermal lipoxygenase 3)
- PEX6 (peroxisomal biogenesis factor 6)
- MFAP3 (microfibril associated protein 3)
- DIAPH2 (diaphanous related formin 2)
- COL4A1 (collagen type IV alpha 1 chain)
- AQP1 (aquaporin 1 (Colton blood group))
- MYOF (myoferlin)
- PLK3 (polo like kinase 3)
- NABP1 (nucleic acid binding protein 1)
- GK2 (glycerol kinase 2)
- LINC00652 (long independently transcribed non-coding RNA 652)
- GABBR2 (gamma-aminobutyric acid type B receptor subunit 2)
- CLEC16A (C-type lectin domain containing 16A)
- MYL4 (myosin light chain 4)
- PTPRM (protein tyrosine phosphatase receptor type M)
- C22orf31 (chromosome 22 open reading frame 31)
- ADARB1 (adenosine deaminase RNA specific B1)
- BIN1 (bridging integrator 1)
- NOS1AP (nitric oxide synthase 1 adaptor protein)
- VPS13B (vacuolar protein sorting 13 homolog B)
- MAGEA4 (MAGE family member A4)
- FOXG1 (forkhead box G1)
- RIMS2 (regulating synaptic membrane exocytosis 2)
- CAMK2B (calcium/calmodulin dependent protein kinase II beta)
- NPEPL1 (aminopeptidase like 1)
- IQCK (IQ motif containing K)
- SYNE2 (spectrin repeat containing nuclear envelope protein 2)
- APOE (apolipoprotein E)
- DNAJC28 (DnaJ heat shock protein family (Hsp40) member C28)
- ATP13A2 (ATPase cation transporting 13A2)
- RBFOX1 (RNA binding fox-1 homolog 1)
- MYO1B (myosin IB)
- ZC3H7B (zinc finger CCCH-type containing 7B)
- SCAND2P (SCAN domain containing 2 pseudogene)
- OR10J1 (olfactory receptor family 10 subfamily J member 1)
- IRF2BP1 (interferon regulatory factor 2 binding protein 1)
- GPR137 (G protein-coupled receptor 137)
- KIR2DL5A (killer cell immunoglobulin like receptor, two Ig domains and long cytoplasmic tail 5A)
- SP110 (SP110 nuclear body protein)
- CTSZ (cathepsin Z)
- ADD2 (adducin 2)
- GSK3A (glycogen synthase kinase 3 alpha)
- GRPR (gastrin releasing peptide receptor)
- IFNA14 (interferon alpha 14)
- CAMK1G (calcium/calmodulin dependent protein kinase IG)
- STAC (SH3 and cysteine rich domain)
- ZC3H13 (zinc finger CCCH-type containing 13)
- EEF1A2 (eukaryotic translation elongation factor 1 alpha 2)
- TRAF1 (TNF receptor associated factor 1)
- SLC35A2 (solute carrier family 35 member A2)
- NEDD4L (NEDD4 like E3 ubiquitin protein ligase)
- SEMA3C (semaphorin 3C)
- EPS8L1 (EPS8 signaling adaptor L1)
- MVP (major vault protein)
- CNGB3 (cyclic nucleotide gated channel subunit beta 3)
- KRT6B (keratin 6B)
- DCAF1 (DDB1 and CUL4 associated factor 1)
- DOCK6 (dedicator of cytokinesis 6)
- CASP2 (caspase 2)
- CLCA1 (chloride channel accessory 1)
- ZER1 (zyg-11 related cell cycle regulator)
- RTL8A (retrotransposon Gag like 8A)
- DDAH2 (DDAH family member 2, ADMA-independent)
- THAP10 (THAP domain containing 10)
- ACTN2 (actinin alpha 2)
- TAPT1 (transmembrane anterior posterior transformation 1)
- LOC100130331 (POTE ankyrin domain family, member F pseudogene)
- TRIM2 (tripartite motif containing 2)
- ZNF235 (zinc finger protein 235)
- NIPAL2 (NIPA like domain containing 2)
- RPS4Y1 (ribosomal protein S4 Y-linked 1)
- LILRA6 (leukocyte immunoglobulin like receptor A6)
- CTTN (cortactin)
- KCNC2 (potassium voltage-gated channel subfamily C member 2)
- ARMC9 (armadillo repeat containing 9)
- KLF12 (KLF transcription factor 12)
- EFNA5 (ephrin A5)
- SFRP4 (secreted frizzled related protein 4)
- CTLA4 (cytotoxic T-lymphocyte associated protein 4)
- TP63 (tumor protein p63)
- THRB (thyroid hormone receptor beta)
- PIAS4 (protein inhibitor of activated STAT 4)
- MARCKS (myristoylated alanine rich protein kinase C substrate)
- PYCR3 (pyrroline-5-carboxylate reductase 3)
- BMP2 (bone morphogenetic protein 2)
- NMT2 (N-myristoyltransferase 2)
- STS (steroid sulfatase)
- TCF3 (transcription factor 3)

Decreased expression (99):
- ACAD10 (acyl-CoA dehydrogenase family member 10)
- ACADS (acyl-CoA dehydrogenase short chain)
- ACP3 (acid phosphatase 3)
- ADAM15 (ADAM metallopeptidase domain 15)
- AHCTF1 (AT-hook containing transcription factor 1)
- ALDH2 (aldehyde dehydrogenase 2 family member)
- APH1B (aph-1B gamma-secretase subunit)
- APOBEC3C (apolipoprotein B mRNA editing enzyme catalytic subunit 3C)
- APPL2 (adaptor protein, phosphotyrosine interacting with PH domain and leucine zipper 2)
- ATG9A (autophagy related 9A)
- BNC2 (basonuclin zinc finger protein 2)
- BTBD18 (BTB domain containing 18)
- C1orf159 (chromosome 1 open reading frame 159)
- CA5BP1 (carbonic anhydrase 5B pseudogene 1)
- CCDC186 (coiled-coil domain containing 186)
- CCDC25 (coiled-coil domain containing 25)
- DGCR11 (DiGeorge syndrome critical region gene 11)
- DKK2 (dickkopf Wnt signaling pathway inhibitor 2)
- DNMBP (dynamin binding protein)
- DNMT3B (DNA methyltransferase 3 beta)
- EDEM2 (ER degradation enhancing alpha-mannosidase like protein 2)
- EEF2KMT (eukaryotic elongation factor 2 lysine methyltransferase)
- EPHX1 (epoxide hydrolase 1)
- ERN2 (endoplasmic reticulum to nucleus signaling 2)
- FCF1 (FCF1 rRNA-processing protein)
- GATAD2A (GATA zinc finger domain containing 2A)
- GCH1 (GTP cyclohydrolase 1)
- GEMIN8 (gem nuclear organelle associated protein 8)
- GNA12 (G protein subunit alpha 12)
- GTF3C5 (general transcription factor IIIC subunit 5)
- H2AC17 (H2A clustered histone 17)
- HECTD3 (HECT domain E3 ubiquitin protein ligase 3)
- HIVEP3 (HIVEP zinc finger 3)
- IGF2BP2 (insulin like growth factor 2 mRNA binding protein 2)
- IL18 (interleukin 18)
- JUP (junction plakoglobin)
- KCNMB3 (potassium calcium-activated channel subfamily M regulatory beta subunit 3)
- LSM14B (LSM family member 14B)
- MAGEH1 (MAGE family member H1)
- MAPK3 (mitogen-activated protein kinase 3)
- MBTD1 (mbt domain containing 1)
- MICOS10P1 (MICOS10 pseudogene 1)
- MTHFS (methenyltetrahydrofolate synthetase)
- MUL1 (mitochondrial E3 ubiquitin protein ligase 1)
- MXD3 (MAX dimerization protein 3)
- MYBL1 (MYB proto-oncogene like 1)
- NFKBIL1 (NFKB inhibitor like 1)
- NOL10 (nucleolar protein 10)
- PHC1 (polyhomeotic homolog 1)
- PLCB3 (phospholipase C beta 3)
- PNOC (prepronociceptin)
- POLL (DNA polymerase lambda)
- POM121 (POM121 transmembrane nucleoporin)
- PPDPF (pancreatic progenitor cell differentiation and proliferation factor)
- PREX2 (phosphatidylinositol-3,4,5-trisphosphate dependent Rac exchange factor 2)
- PRKAB2 (protein kinase AMP-activated non-catalytic subunit beta 2)
- PRR7 (proline rich 7, synaptic)
- PSKH1 (protein serine kinase H1)
- PTGES2 (prostaglandin E synthase 2)
- RAB5B (RAB5B, member RAS oncogene family)
- RNF31 (ring finger protein 31)
- RTL10 (retrotransposon Gag like 10)
- SERTAD3 (SERTA domain containing 3)
- SH2D3C (SH2 domain containing 3C)
- SHARPIN (SHANK associated RH domain interactor)
- SIL1 (SIL1 nucleotide exchange factor)
- SLC10A3 (solute carrier family 10 member 3)
- SLC44A1 (solute carrier family 44 member 1)
- SLPI (secretory leukocyte peptidase inhibitor)
- SMPD2 (sphingomyelin phosphodiesterase 2)
- SMYD5 (SMYD family member 5)
- SNAI1 (snail family transcriptional repressor 1)
- SNIP1 (Smad nuclear interacting protein 1)
- SNX29P2 (sorting nexin 29 pseudogene 2)
- STARD8 (StAR related lipid transfer domain containing 8)
- STAT5A (signal transducer and activator of transcription 5A)
- STX1A (syntaxin 1A)
- SULT1B1 (sulfotransferase family 1B member 1)
- SUPT5H (SPT5 homolog, DSIF elongation factor subunit)
- SURF2 (surfeit 2)
- TEC (tec protein tyrosine kinase)
- TGFBR1 (transforming growth factor beta receptor 1)
- THRAP3 (thyroid hormone receptor associated protein 3)
- TLR8 (toll like receptor 8)
- TMA16 (translation machinery associated 16 homolog)
- TMBIM1 (transmembrane BAX inhibitor motif containing 1)
- TMEM120B (transmembrane protein 120B)
- TNFRSF14 (TNF receptor superfamily member 14)
- TRAIP (TRAF interacting protein)
- TRAPPC14 (trafficking protein particle complex subunit 14)
- TRMT2A (tRNA methyltransferase 2A)
- TSSC4 (tumor suppressing subtransferable candidate 4)
- TUBA3C (tubulin alpha 3c)
- WNT10B (Wnt family member 10B)
- XRCC3 (X-ray repair cross complementing 3)
- ZBTB6 (zinc finger and BTB domain containing 6)
- ZC3H12A (zinc finger CCCH-type containing 12A)
- ZNF223 (zinc finger protein 223)
- ZNF747 (zinc finger protein 747)
